BRD-K82036761_-666_MCF7_6.0_h_10.0_um
Homo sapiens, Harmonizome dataset LINCS L1000 CMAP Signatures of Differentially Expressed Genes for Small Molecules

Set type: small molecule perturbation
Association: gene-small molecule associations by differential expression of gene following small molecule perturbation
Measurement: gene expression by L1000 assay

Increased expression (11):
GREM1, SULF1, KCTD12, IDI1, PTGER4, SLC38A1, LDLR, SQLE, CCNG2, MSMO1, DHCR24

Decreased expression (3):
MAOB, PIK3R1, PSMD2
